Organism: Homo sapiens
Source: Harmonizome dataset CMAP Signatures of Differentially Expressed Genes for Small Molecules
Set type: small molecule perturbation
Association: gene-small molecule associations by differential expression of gene following small molecule perturbation
Measurement: gene expression by microarray

Increased expression (99):
ACSBG1, ADM, AHNAK2, ALDOC, ANG, ARMCX2, ASAP3, BAIAP3, CA5B, CDKN1C, CDKN2D, CEP112, CLGN, CLMN, CORO1A, CRISPLD2, CSRP2, CXADR, CYLD, CYP46A1, DHRS2, DLX2, DNAI7, DNAJC12, DNAJC6,
DPYSL4, EFNA3, EFNB3, ELOVL4, EPOR, FAM13A, FKBP1B, FSCN1, FYN, GEM, GLDC, GLRX, GNAI1, GRK5, HEY1, HOXA1, HSD17B11, IFIT1, IL1RAP, ITM2C, KIF21B, KIF5C, LIMA1, LZTS3, MAPRE2,
MAST3, MLF1, MMD, NAP1L3, NES, NPC1, NXN, OASL, PADI3, PBXIP1, PDE4DIP, PLAC1, PLCG2, PMEL, PRPH, RAB3B, RALGPS1, RGCC, RGL1, RGS2, RNASE4, RND1, RPL3L, RUNDC3B, SAT1,
SBNO1, SELENOP, SERPINB5, SERPINB9, SERPINI1, SH3GL3, SIRT4, SLC17A7, SLC30A3, ST3GAL5, STON1, STXBP1, SYT11, TBXA2R, TMSB15A, TNIK, TUFT1, TXNIP, ULBP2, WDR19, ZBTB18, ZCCHC24, ZDHHC11, ZNF204P

Decreased expression (100):
- ACKR3 (atypical chemokine receptor 3)
- ACVR2B (activin A receptor type 2B)
- ADNP (activity dependent neuroprotector homeobox)
- AEN (apoptosis enhancing nuclease)
- AKAP8 (A-kinase anchoring protein 8)
- AP5S1 (adaptor related protein complex 5 subunit sigma 1)
- ASPSCR1 (ASPSCR1 tether for SLC2A4, UBX domain containing)
- BCL11B (BCL11 transcription factor B)
- BRINP3 (BMP/retinoic acid inducible neural specific 3)
- CALHM2 (calcium homeostasis modulator family member 2)
- CBFA2T3 (CBFA2/RUNX1 partner transcriptional co-repressor 3)
- CCND1 (cyclin D1)
- CDK5RAP2 (CDK5 regulatory subunit associated protein 2)
- COA7 (cytochrome c oxidase assembly factor 7)
- COIL (coilin)
- CPSF7 (cleavage and polyadenylation specific factor 7)
- CTCF (CCCTC-binding factor)
- CTDSP1 (CTD small phosphatase 1)
- CXCL12 (C-X-C motif chemokine ligand 12)
- DKK1 (dickkopf Wnt signaling pathway inhibitor 1)
- EGR3 (early growth response 3)
- EOGT (EGF domain specific O-linked N-acetylglucosamine transferase)
- EXOSC10 (exosome component 10)
- FOSL1 (FOS like 1, AP-1 transcription factor subunit)
- GABPB1 (GA binding protein transcription factor subunit beta 1)
- GMEB1 (glucocorticoid modulatory element binding protein 1)
- GPR87 (G protein-coupled receptor 87)
- HIRIP3 (HIRA interacting protein 3)
- HIVEP1 (HIVEP zinc finger 1)
- INHBB (inhibin subunit beta B)
- INPP5E (inositol polyphosphate-5-phosphatase E)
- IRS1 (insulin receptor substrate 1)
- IRX5 (iroquois homeobox 5)
- KAT2A (lysine acetyltransferase 2A)
- KCNN4 (potassium calcium-activated channel subfamily N member 4)
- KEAP1 (kelch like ECH associated protein 1)
- LRFN4 (leucine rich repeat and fibronectin type III domain containing 4)
- LTBR (lymphotoxin beta receptor)
- LY6G5C (lymphocyte antigen 6 family member G5C)
- MCM9 (minichromosome maintenance 9 homologous recombination repair factor)
- MEPCE (methylphosphate capping enzyme)
- MMACHC (metabolism of cobalamin associated C)
- MPPED2 (metallophosphoesterase domain containing 2)
- MRM1 (mitochondrial rRNA methyltransferase 1)
- MSL1 (MSL complex subunit 1)
- MTA2 (metastasis associated 1 family member 2)
- MYC (MYC proto-oncogene, bHLH transcription factor)
- MYD88 (MYD88 innate immune signal transduction adaptor)
- NFIC (nuclear factor I C)
- NFKB1 (nuclear factor kappa B subunit 1)
- NPY5R (neuropeptide Y receptor Y5)
- NRIP1 (nuclear receptor interacting protein 1)
- NSMAF (neutral sphingomyelinase activation associated factor)
- NUAK1 (NUAK family kinase 1)
- OSMR (oncostatin M receptor)
- P2RY6 (pyrimidinergic receptor P2Y6)
- PANK4 (pantothenate kinase 4 (inactive))
- POGK (pogo transposable element derived with KRAB domain)
- POLR3E (RNA polymerase III subunit E)
- PRR15L (proline rich 15 like)
- PUS1 (pseudouridine synthase 1)
- RASGRP1 (RAS guanyl releasing protein 1)
- RASSF1 (Ras association domain family member 1)
- RIPPLY3 (ripply transcriptional repressor 3)
- SETD1B (SET domain containing 1B, histone lysine methyltransferase)
- SFMBT1 (Scm like with four mbt domains 1)
- SLC6A14 (solute carrier family 6 member 14)
- SMG9 (SMG9 nonsense mediated mRNA decay factor)
- SMYD5 (SMYD family member 5)
- SNHG20 (small nucleolar RNA host gene 20)
- SNUPN (snurportin 1)
- SPHK1 (sphingosine kinase 1)
- SREK1 (splicing regulatory glutamic acid and lysine rich protein 1)
- SRSF4 (serine and arginine rich splicing factor 4)
- STC2 (stanniocalcin 2)
- TLCD3A (TLC domain containing 3A)
- TMEM268 (transmembrane protein 268)
- TRIB3 (tribbles pseudokinase 3)
- TRIM8 (tripartite motif containing 8)
- TRPS1 (transcriptional repressor GATA binding 1)
- TSKU (tsukushi, small leucine rich proteoglycan)
- TSSC4 (tumor suppressing subtransferable candidate 4)
- UBL4A (ubiquitin like 4A)
- UBXN8 (UBX domain protein 8)
- URGCP (upregulator of cell proliferation)
- VPS54 (VPS54 subunit of GARP complex)
- WDR74 (WD repeat domain 74)
- XBP1 (X-box binding protein 1)
- YJU2 (YJU2 splicing factor homolog)
- ZHX2 (zinc fingers and homeoboxes 2)
- ZIC1 (Zic family zinc finger 1)
- ZMIZ1 (zinc finger MIZ-type containing 1)
- ZNF16 (zinc finger protein 16)
- ZNF254 (zinc finger protein 254)
- ZNF280D (zinc finger protein 280D)
- ZNF408 (zinc finger protein 408)
- ZNF668 (zinc finger protein 668)
- ZNF692 (zinc finger protein 692)
- ZNF787 (zinc finger protein 787)
- ZNHIT2 (zinc finger HIT-type containing 2)

Set: trichostatin A-5417
